Gene list: STK19 OE human GSE36036 sample 1570
Species: Homo sapiens
Database: Enrichr library Gene Perturbations from GEO
Study: GSE36036
Set type: genes differentially expressed after knockdown, knockout, mutation or overexpression of the named gene
Resource: http://www.ncbi.nlm.nih.gov/geo/

Up-regulated or higher (339):
ABCD2 ABI3BP ADAM19 ADCY10P1 ADD2 AKAP6 AKR1C1 AKR1C3 ALCAM ANKRD28 ANO5 AP3M2 AREG ARHGAP15 ARHGAP31 ARHGEF3 ARL4C ASNS ASPH ATF5 ATP2A3 ATP6V1G2 BANK1 BCL11A BCL2
BEND7 BHLHE41 BLNK BTBD3 BTK BTLA BTN3A1 C1S CALCRL CALD1 CAP2 CAV1 CBR1 CBS CCDC80 CCDC88A CCL18 CCL4 CD180 CD200 CD27 CD274 CD53 CD74 CD79A
CDH13 CDH2 CDR1 CES1 CFAP69 CHIA CHMP4C CITED2 CLECL1 CLGN CLHC1 CMAHP CNN3 COBLL1 COL1A1 COL1A2 COL6A3 COPZ2 CRELD2 CRISPLD1 CRYZ CTH CXCL12 CYP2J2 CYSLTR1
DAPP1 DCLK1 DDIT3 DDX3Y DENND2B DERL3 DHRS7 DLGAP1-AS1 DNAJC10 DSG2 EDIL3 EIF1AY EIF2AK4 ELOVL4 ELOVL7 ENPP1 ENPP2 ENTPD1 FAM171B FAM177B FAP FAT1 FBLN2 FBN1 FBN2
FBXO32 FCRL5 FCRLA FGFR3 FLJ45950 FN1 GABRB2 GAS2 GBP3 GBP5 GOLGA7 GPAT2 GPNMB GPR155 GPRC5D GPX8 GRAMD1C GREM1 GSTA4 HAS2 HBD HDGFL3 HERPUD1 HGF HGSNAT
HLA-DMA HLA-DOB HOOK1 ICA1 IFIT5 IGHG4 IL16 IL36A INHBE IRAG2 ITGA6 ITGA8 JAG1 KCNN3 KDM5D KHDRBS2 KIT KLF12 KLHL4 KLHL5 LAMP5 LDHC LDOC1 LGALS14 LGALS17A
LIFR LIMA1 LINC00052 LINC01106 LOC100131355 LOC646214 LOC728819 LOX LRIG1 LRP2 LRRN1 LTBP1 LYPLA1 MAGEA1 MAL2 MAP1B MAP2K6 MAP3K1 MBNL2 MCMDC2 MCOLN3 MFSD2A MGARP MIA3 MIR135A2
MIR186 MIR198 MIR224 MIR29A MIR99AHG MIRLET7C MME MOXD1 MPDZ MPPED2 MYBL1 MYO3B MYO5C N4BP2 NAP1L2 NEB NIBAN1 NIPA1 NLGN4Y NLRP14 NR4A2 NUCB2 NXPE1 NXPE3 NXPE4
OR2D2 OR6A2 OSMR OTOGL OVOS2P P2RY10 PAPPA-AS1 PARM1 PARP15 PDE4B PDGFRL PDIA2 PDLIM3 PDZRN4 PEG10 PELI1 PHGDH PIK3R3 PKP2 PLAC8 PLCB4 PLD4 POLB PON2 POPDC1
POPDC3 POSTN PPARGC1A PPCDC PRAF2 PRDM5 PRDX4 PRKAA2 PRKCB PRKD1 PRKD3 PRKDC PRPH2 PSAT1 PTGR1 PTTG2 PVALB QPCT RAB30 RAB39B RADX RALGPS2 RALYL RASGRP3 RASSF6
RB1CC1 REL REPS2 RGS13 RGS2 RIMS2 RND3 RNF133 RNF148 RNF168 RNF43 RORA RPH3A RPS4Y1 RUNX1T1 SCAMP5 SCN3A SCNN1B SEMA3A SEPTIN1 SERPINB9 SERPINE1 SGCE SILC1 SIT1
SLAMF1 SLAMF6 SLC41A2 SLC44A1 SLCO5A1 SMAD1 SMCHD1 SMIM19 SNAI2 SNORD3D SORT1 SP110 SP140 SPARC SPATA17 SPEF2 SPIRE1 SQLE ST6GALNAC6 STAT4 SVIP SYNJ2BP TAGLN TAS2R45 TBC1D27P
TCEA1 TCEA3 TCF4 TEC TEX9 TGIF1 TJP1 TLR7 TLR9 TMEM156 TMEM47 TMEM52B TNFRSF13B TPTE2 TRAT1 TRIM5 TTTY10 TXLNGY UBE2V2 UFSP2 UGT2B15 UGT2B17 UGT2B7 UGT8 USP9Y
UTRN UTY VWA5A VWDE WLS WNT5A YPEL5 ZFY ZNF10 ZNF100 ZNF204P ZNF215 ZNF841 ZSCAN23

Down-regulated or lower (261):
ADM, AIF1, ALOX5AP, AMPD1, ANKRD20A11P, ANKRD20A12P, ANLN, ANPEP, ANXA3, APBA2, APOBEC3B, AQP7P1, AQP9, ARAP1, ARRDC4, ASB2, ATP11A, ATRNL1, AZGP1, BHLHE40, BNIP3, BST2, C2, C3, C3AR1,
C4A, C5AR2, CAVIN4, CD14, CD163, CD81, CFAP54, CHI3L1, CHRM3, CISH, CLEC2B, CLEC4E, CLEC5A, CLEC7A, CPVL, CR1, CR1L, CRISP3, CROT, CSF1R, CSF3R, CTSF, CXCL1, CXCL16, CXCL5,
CXCL8, CYBB, CYTH1, DAPK1, DCBLD1, DEPP1, DHRS3, DOCK4, DOCK5, DPEP1, DSC2, DUSP6, DUXAP9, EDNRB, EGLN1, EMP2, EPB41L5, EPHB2, ERBB3, EREG, EVC, EYA1, EYA2, F2R, FAM133A,
FAM30A, FCAR, FCGR3A, FCN1, FLJ36840, FNBP1, FPR1, FPR2, FRK, FYB1, GAA, GAL, GALNT18, GALNT4, GAPT, GBE1, GCNT4, GLDC, GLT1D1, GLUL, GPR157, GPR160, GPRIN3, H2AC21, H2AC8,
H2BC14, H2BC7, H3C10, H3C2, HBA1, HBEGF, HCAR3, HCK, HK2, HMGN2P46, HMOX1, HPGD, HS3ST3B1, HSPA4L, HSPB1, ICAM4, IFI30, IFI6, IKZF2, IL10, IL1B, IL2RG, IL32, IL6, IMPDH2,
INTS8, IRAK3, ITGB2, ITM2C, JAK3, JAML, JMJD8, JUNB, KCTD3, KIAA0930, KYNU, LDHA, LGALS3BP, LGR4, LILRA3, LILRB1, LIMD1-AS1, LINC01446, LIPH, LMF1, LOC100288884, LOC101927181, LOC388022, LSP1, LY6E,
MAFB, MAGEB2, MAGEC1, MAGI2, MGC70870, MIR147B, MIR155HG, MIR21, MIR223, MMP9, MOB3A, MSH4, MUC1, MYBPC2, MYCT1, MYEOV, MYO1E, MYO1F, NCF2, NDRG1, NET1, NFIL3, NLRC4, OLFML2B, OLR1,
OR11H12, OR2B6, P4HA1, PCDHB5, PFAS, PFKFB4, PFKP, PHC3, PHKA1, PID1, PLAAT2, PLAC1, PLCB1, PPBP, PRR15, PRSS23, PSTPIP2, PTPRG, PTPRJ, PTPRZ1, PXDN, QSOX2, RAD54B, RCBTB2, RFLNB,
RGL1, RHOB, RHOBTB3, RHOH, RNF122, RNF144B, S100A12, S100A8, S100A9, SCRN1, SDC2, SERPINA1, SH3RF1, SHANK2, SLA, SLC11A1, SLC2A14, SLC2A3, SLC2A5, SLC43A3, SLC44A5, SLC7A7, SLC8A3, SNORA64, SNORA9,
SOD2, SORL1, SPN, SPP1, SSX1, STAB1, STEAP1B, SYCP2L, TFAP2A, TGFBR2, TIMP2, TLR2, TMEFF1, TMEM51, TNFAIP6, TNFRSF1B, TPK1, TPTE, TREM1, TRIM55, TXNIP, TYROBP, UBASH3B, UQCRC1, VCAN,
VIRMA, VNN1, VNN2, VNN3P, VSIG4, WHR1, WNT11, XCL1, XPNPEP1, ZNF808, ZYG11A
